Organism: Homo sapiens
Source: Harmonizome dataset NIBR DRUG-seq U2OS MoA Box Gene Expression Profiles
Set type: drug perturbation
Association: gene-drug perturbation associations by differential expression of gene following drug perturbation
Measurement: gene expression by RNA-seq

Increased expression (21):
- APRT (adenine phosphoribosyltransferase)
- HSPB1 (heat shock protein family B (small) member 1)
- ELOB (elongin B)
- RPS15 (ribosomal protein S15)
- RPL18A (ribosomal protein L18a)
- NDUFA11 (NADH:ubiquinone oxidoreductase subunit A11)
- LGALS1 (galectin 1)
- CST3 (cystatin C)
- APEH (acylaminoacyl-peptide hydrolase)
- PHPT1 (phosphohistidine phosphatase 1)
- DENND10 (DENN domain containing 10)
- NAA38 (N-alpha-acetyltransferase 38, NatC auxiliary subunit)
- NME1 (NME/NM23 nucleoside diphosphate kinase 1)
- NDUFB10 (NADH:ubiquinone oxidoreductase subunit B10)
- FAU (FAU ubiquitin like and ribosomal protein S30 fusion)
- CSNK2B (casein kinase 2 beta)
- NDUFA3 (NADH:ubiquinone oxidoreductase subunit A3)
- TUBG1 (tubulin gamma 1)
- POLR2L (RNA polymerase II, I and III subunit L)
- CALR (calreticulin)
- S100A6 (S100 calcium binding protein A6)

Decreased expression (16):
- RPL11 (ribosomal protein L11)
- ELAC2 (elaC ribonuclease Z 2)
- NFKBIA (NFKB inhibitor alpha)
- RXYLT1 (ribitol xylosyltransferase 1)
- RBPJ (recombination signal binding protein for immunoglobulin kappa J region)
- CDS2 (CDP-diacylglycerol synthase 2)
- LRRC37B (leucine rich repeat containing 37B)
- EEF1A1 (eukaryotic translation elongation factor 1 alpha 1)
- KTN1 (kinectin 1)
- HRNR (hornerin)
- RABGAP1 (RAB GTPase activating protein 1)
- TARDBP (TAR DNA binding protein)
- JDP2 (Jun dimerization protein 2)
- KIF20A (kinesin family member 20A)
- SMG1 (SMG1 nonsense mediated mRNA decay associated PI3K related kinase)
- OGFR (opioid growth factor receptor)

Gene list: AC-40-DU58_0.1uM
Dose=0.1uM, ethyl 2-amino-7-hydroxy-4-(pyridin-3-yl)-4H-chromene-3-carboxylate, Known LNPEP targeting LNPEP (Novartis, 655457)
Link: https://pubchem.ncbi.nlm.nih.gov/compound/655457
